Gene set: CPC006 SKM1 6H-BRD-K57080016-80.0
Species: Homo sapiens
Database: Enrichr library LINCS L1000 Chem Pert
Set type: genes differentially expressed after treatment with a drug or compound
Resource: https://clue.io/

Up-regulated or higher (87):
IGF2BP2, HUNK, FBXO9, ACO2, ADH5, DSG2, HNRNPH2, HUS1, AKAP17A, DEFB1, ALB, ADD3, ERLIN1, MFNG, ARSD, PRDM2, DDX54, CNOT7, NUP93, GPER1, CACTIN, HECA, JAG1, GUF1, CNPY3,
SMYD3, MAIP1, DNTTIP2, HRC, CCT8L2, CAST, CCZ1, FOSL2, ATP6V0A2, HDC, PRPH, HACL2, CA14, CCNC, NPHP4, ELOC, ETV2, CDHR1, FAM182B, AAK1, GRM5, GFI1, TCP11L1, CUL9, AFF1,
EMX1, KLF9, PPARG, XK, ODAD2, C2CD5, HS2ST1, KNG1, TRIM13, ASRGL1, GRK6, ELK1, CLOCK, NRP2, HMGA2, PPFIBP1, PKLR, CHML, SNCA, ADCY2, GORASP2, DAPK1, PTPRJ, DHX38, ZNHIT2,
RSU1, UBQLN2, OGT, IP6K2, CALU, PPP1R7, STX1A, JUN, ANKRD26, DSC2, ASB4, ALPG

Down-regulated or lower (136):
GNA11, URI1, SPEN, GATA3, EHMT1, ARHGAP33, CA4, CRYZL1, GPR153, PPIL2, DYNC1I1, CLDN3, BRAP, CENPS, HOXA10, AIP, EXTL3, EIF4E2, AGFG1, CAPN6, CHAT, ETF1, DDX18, TNIP1, ARHGEF6,
CALB1, CCL5, ABLIM1, ATXN10, EPB41L2, COBLL1, HK3, ABCC6, GTF3A, FOXA2, GABPB1, GART, RNF128, ZNF821, ADAM22, IGF2R, GRIA3, FOXO1, APBA2, CYB561D2, CDK17, COPE, MRPL19, ACAA1, SCAND1,
CHMP1B, HSP90AB1, ADAR, CDK1, CDK10, KAT7, GZMB, NIPSNAP1, CHRNA3, SMNDC1, SESN1, LIMCH1, UBE3C, PIK3C3, ENAH, GRAMD4, TNFRSF25, TJP1, CYTH1, PSMG1, GNG5, NFX1, CHMP6, EED, HDLBP,
ESR1, ECEL1, ADRB3, GTF2IRD1, ZNF83, IDS, B3GNT3, C8orf44, NIPSNAP2, TMEM109, SHTN1, CEP57, HDAC6, ZSCAN2, FUBP3, HAND2, ATOSB, FLNB, AGFG2, MAU2, CHMP4A, RXYLT1, ABHD2, HS3ST1, ABCG1,
BLTP2, CNPY2, DOC2B, APOOL, AOAH, AHCYL2, PRKACA, NRAS, ATP2C1, CREBL2, C1orf35, ASIC2, GBP1, ADCY9, SERPINA6, KHDRBS3, PRY, CXCR5, FBXO9, CDC42EP2, ZNF451, ASAP3, HLA-DRA, LAMA3, ETV6,
GFRA2, ANK2, MELK, TIMM9, EFHC1, DPP6, GABRA4, XBP1, BSPRY, PMAIP1, ANGPT2
